# BRD-A45498368_WYE-125132_HT29_24_h_3.33_um

Organism: Homo sapiens
Source: Harmonizome dataset LINCS L1000 CMAP Signatures of Differentially Expressed Genes for Small Molecules
Set type: small molecule perturbation
Association: gene-small molecule associations by differential expression of gene following small molecule perturbation
Measurement: gene expression by L1000 assay

Increased expression (57):
CLIC5, MSLN, PTPRE, RAB4A, NPDC1, GAB2, OAS1, PLK2, TIMP2, DOCK9, IFITM1, HOXD1, LGALS3, MBNL2, DUSP6, ZMIZ1, RAPGEF5, RABAC1, RAP1GAP, NOP53, CYP4B1, IFIT3, TNFSF10, 1060P11.3, HLA-E,
EFNA1, ADGRG6, IFIT1, MACF1, MX1, PDZD2, GAS6, WT1, LXN, CD200, SOX9, MYRF, SST, JUP, ABCA1, DKK3, BACE2, IFI6, SCNN1A, N4BP2L1, TRAPPC6A, CD9, GPX3, CD24, SH3YL1,
PMP22, SQSTM1, POLD4, CRIP1, CD44, GSN, CCNG2

Decreased expression (49):
CCL2, OLFM4, PRKAR2B, HMGCS1, DDIT4, HIGD1A, CDC25A, RRM2, GSTA1, TFF3, MYCBP, MSMO1, CAV1, GRB14, GCLM, CHAC1, MYLK, BIRC5, ACTG2, CXCL9, AURKA, TFAP2B, NFATC3, DNAJC12, LBR,
TRAPPC3, FABP7, MAGEA6, RAD23B, IGF2BP3, PLOD2, TFPI2, MAGEA3, SORD, AMMECR1, EXOSC4, MLLT11, PSPH, CSTA, SQLE, HOXA10, UCHL1, SLC2A5, LYN, CXCL13, CALB1, MMP9, LTF, CSRP2
